YBX1 SIRNA MDAMB231 HUMAN GSE79586 RNASEQ DOWN
Homo sapiens, ChEA3 benchmark signatures

Content: genes that go down after a single transcription factor is knocked out, knocked down or overexpressed (GEO study)

Genes (180):
ADAMTS12, AFAP1, AGRN, AHNAK, ANKRD1, ANXA3, ANXA8, APLP2, APP, ARNT2, ASPM, ATAD2, B2M, B4GALT5, BCAP31, BCL2L1, BMP4, CALD1, CAV1, CCDC80, CD55, CDC42EP3, CDC50A, CEMIP, CENPF,
CFB, CMTM6, CNN3, COL12A1, COL8A1, CORO1C, CREG1, CRIM1, CRTAP, CTNNB1, CTNND1, CYBRD1, CYP1B1, DDX17, DHFR, DKK1, DPYSL2, EDIL3, EEF1A1, EEF1G, EFEMP1, EID1, ENPP1, EXT1, FAM107B,
FAT1, FKBP1A, FLOT1, FN1, FSTL1, GANAB, GLO1, GLUD1, GNG12, GPATCH8, GPR107, GPRC5A, H6PD, HEG1, HLA-B, HLA-E, HMGN2, HNRNPUL1, HOMER2, HSPG2, HUWE1, IDS, IFIT2, IFIT3, IGFBP7,
ILF3, ITGA1, ITGA3, ITGAV, ITGB4, ITPRID2, KANK2, KIRREL1, KPNB1, KRT7, LAMC1, LIMCH1, MACF1, MAGED1, MARCKS, MARCKSL1, MCM3, MCUR1, MKI67, MT-CO1, MT-CO2, MT-ND4, MT-ND5, MTRNR2L12, MYL12B,
NAP1L1, NEDD9, NNMT, NOTCH2, NR3C1, NRP1, OGFRL1, OSBPL3, PABPC1, PRKAA1, PTMA, PTP4A2, RPL10A, RPL11, RPL13A, RPL14, RPL15, RPL17, RPL23, RPL26, RPL3, RPL31, RPL37, RPL4, RPL5,
RPL6, RPL7, RPL7A, RPL9P8, RPLP0, RPS11, RPS17, RPS18, RPS20, RPS25, RPS27, RPS27A, RPS3, RPS3A, RPS4X, RPS6, RPS7, RPS8, RPSA, S100A2, S100A4, S100A6, SDCBP, SERPINB1, SLAIN2,
SLC43A3, SMARCA1, SMIM7, SOX4, SPTBN1, SRRM1, STK38, STMN1, TACSTD2, TGFB2, TGM2, TGOLN2, THBS1, TIMP1, TIMP3, TMEM167A, TNFSF10, TOMM20, TOP2A, TPP1, TPT1, TPX2, TUBA1B, TWSG1, TXNRD1,
TYMS, VAMP3, VAPA, YBX1, ZDHHC5
